bromopride-6037
Homo sapiens, Harmonizome dataset CMAP Signatures of Differentially Expressed Genes for Small Molecules

Set type: small molecule perturbation
Association: gene-small molecule associations by differential expression of gene following small molecule perturbation
Measurement: gene expression by microarray

Increased expression (99):
- ABCB9 (ATP binding cassette subfamily B member 9)
- ADAM22 (ADAM metallopeptidase domain 22)
- ADAM28 (ADAM metallopeptidase domain 28)
- ADAM5 (ADAM metallopeptidase domain 5 (pseudogene))
- AFDN (afadin, adherens junction formation factor)
- AFDN-DT (AFDN divergent transcript)
- AGFG1 (ArfGAP with FG repeats 1)
- AKAP8L (A-kinase anchoring protein 8 like)
- ALDH7A1 (aldehyde dehydrogenase 7 family member A1)
- AMPD3 (adenosine monophosphate deaminase 3)
- ARHGEF17 (Rho guanine nucleotide exchange factor 17)
- ARHGEF38 (Rho guanine nucleotide exchange factor 38)
- ATN1 (atrophin 1)
- ATPAF2 (ATP synthase mitochondrial F1 complex assembly factor 2)
- BMP2 (bone morphogenetic protein 2)
- CACNB1 (calcium voltage-gated channel auxiliary subunit beta 1)
- CADM4 (cell adhesion molecule 4)
- CCDC28B (coiled-coil domain containing 28B)
- CCL19 (C-C motif chemokine ligand 19)
- CCL24 (C-C motif chemokine ligand 24)
- CCPG1 (cell cycle progression 1)
- CCR4 (C-C motif chemokine receptor 4)
- CDH6 (cadherin 6)
- CLBA1 (clathrin binding box of aftiphilin containing 1)
- CLEC11A (C-type lectin domain containing 11A)
- CLEC2B (C-type lectin domain family 2 member B)
- CLIC5 (CLIC family member 5)
- CNTNAP2 (contactin associated protein 2)
- CSN3 (casein kappa)
- CTRL (chymotrypsin like)
- CXCR4 (C-X-C motif chemokine receptor 4)
- DAPK2 (death associated protein kinase 2)
- DNAJB5 (DnaJ heat shock protein family (Hsp40) member B5)
- DOCK10 (dedicator of cytokinesis 10)
- ESRRG (estrogen related receptor gamma)
- FABP3 (fatty acid binding protein 3)
- FBXL7 (F-box and leucine rich repeat protein 7)
- FBXL8 (F-box and leucine rich repeat protein 8)
- GFER (growth factor, augmenter of liver regeneration)
- GGA1 (golgi associated, gamma adaptin ear containing, ARF binding protein 1)
- GPM6B (glycoprotein M6B)
- GPR137 (G protein-coupled receptor 137)
- GSTT4 (glutathione S-transferase theta 4)
- GUK1 (guanylate kinase 1)
- GYG2 (glycogenin 2)
- H4C8 (H4 clustered histone 8)
- HIPK2 (homeodomain interacting protein kinase 2)
- HS3ST1 (heparan sulfate-glucosamine 3-sulfotransferase 1)
- ICOSLG (inducible T cell costimulator ligand)
- INKA2 (inka box actin regulator 2)
- ITGA8 (integrin subunit alpha 8)
- KCNMB1 (potassium calcium-activated channel subfamily M regulatory beta subunit 1)
- KIT (KIT proto-oncogene, receptor tyrosine kinase)
- LRRN3 (leucine rich repeat neuronal 3)
- MEAK7 (MTOR associated protein MEAK7)
- MED25 (mediator complex subunit 25)
- MMP25 (matrix metallopeptidase 25)
- MRPL41 (mitochondrial ribosomal protein L41)
- MST1 (macrophage stimulating 1)
- MUC3B (mucin 3B, cell surface associated)
- MYOZ1 (myozenin 1)
- NEAT1 (nuclear paraspeckle assembly transcript 1)
- NKTR (natural killer cell triggering receptor)
- NPR1 (natriuretic peptide receptor 1)
- NR2E3 (nuclear receptor subfamily 2 group E member 3)
- NRDE2 (NRDE-2, necessary for RNA interference, domain containing)
- NRP1 (neuropilin 1)
- NTNG1 (netrin G1)
- NXPH3 (neurexophilin 3)
- OCLM
- PALM (paralemmin)
- PCDHB6 (protocadherin beta 6)
- PLEK (pleckstrin)
- POLM (DNA polymerase mu)
- PVALB (parvalbumin)
- RB1 (RB transcriptional corepressor 1)
- RIMS2 (regulating synaptic membrane exocytosis 2)
- RPL23AP32 (ribosomal protein L23a pseudogene 32)
- RRH (retinal pigment epithelium-derived rhodopsin homolog)
- SGCD (sarcoglycan delta)
- SIRPA (signal regulatory protein alpha)
- SIRT5 (sirtuin 5)
- SLC6A6 (solute carrier family 6 member 6)
- SMARCD3 (SWI/SNF related BAF chromatin remodeling complex subunit D3)
- SNCAIP (synuclein alpha interacting protein)
- SRC (SRC proto-oncogene, non-receptor tyrosine kinase)
- STK24 (serine/threonine kinase 24)
- STOML1 (stomatin like 1)
- SULT4A1 (sulfotransferase family 4A member 1)
- SYP (synaptophysin)
- TAF6L (TATA-box binding protein associated factor 6 like)
- TENT5C (terminal nucleotidyltransferase 5C)
- TRD (T cell receptor delta locus)
- TSC22D2 (TSC22 domain family member 2)
- WDR55 (WD repeat domain 55)
- WDR59 (WD repeat domain 59)
- WHRN (whirlin)
- WNT16 (Wnt family member 16)
- XCR1 (X-C motif chemokine receptor 1)

Decreased expression (97):
- MYO1F (myosin IF)
- FAAH (fatty acid amide hydrolase)
- PADI1 (peptidyl arginine deiminase 1)
- MDM4 (MDM4 regulator of p53)
- DNAI4 (dynein axonemal intermediate chain 4)
- YY2 (YY2 transcription factor)
- APOLD1 (apolipoprotein L domain containing 1)
- CD8A (CD8 subunit alpha)
- CBL (Cbl proto-oncogene)
- GPR157 (G protein-coupled receptor 157)
- CAPN5 (calpain 5)
- ZFHX4 (zinc finger homeobox 4)
- ACBD4 (acyl-CoA binding domain containing 4)
- RNF208 (ring finger protein 208)
- PDE5A (phosphodiesterase 5A)
- THNSL2 (threonine synthase like 2)
- ABL2 (ABL proto-oncogene 2, non-receptor tyrosine kinase)
- SLN (sarcolipin)
- EHMT1 (euchromatic histone lysine methyltransferase 1)
- EXD3 (exonuclease 3'-5' domain containing 3)
- PODNL1 (podocan like 1)
- TRAF6 (TNF receptor associated factor 6)
- EPB41L5 (erythrocyte membrane protein band 4.1 like 5)
- TBX19 (T-box transcription factor 19)
- KCNN2 (potassium calcium-activated channel subfamily N member 2)
- RAD54L2 (RAD54 like 2)
- ZNF362 (zinc finger protein 362)
- CXADR (CXADR cell adhesion molecule)
- CUZD1 (CUB and zona pellucida like domains 1)
- PIGN (phosphatidylinositol glycan anchor biosynthesis class N)
- ZNF862 (zinc finger protein 862)
- AHNAK2 (AHNAK nucleoprotein 2)
- CYP7B1 (cytochrome P450 family 7 subfamily B member 1)
- DNMT3A (DNA methyltransferase 3 alpha)
- RGS20 (regulator of G protein signaling 20)
- LTBP2 (latent transforming growth factor beta binding protein 2)
- TFAP4 (transcription factor AP-4)
- VEGFB (vascular endothelial growth factor B)
- B3GNT3 (UDP-GlcNAc:betaGal beta-1,3-N-acetylglucosaminyltransferase 3)
- CEACAM4 (CEA cell adhesion molecule 4)
- ADGRE5 (adhesion G protein-coupled receptor E5)
- SPTBN2 (spectrin beta, non-erythrocytic 2)
- IRF2BP1 (interferon regulatory factor 2 binding protein 1)
- AFAP1 (actin filament associated protein 1)
- PHC3 (polyhomeotic homolog 3)
- SLIT2 (slit guidance ligand 2)
- PCDHA5 (protocadherin alpha 5)
- ALS2CL (ALS2 C-terminal like)
- GPC3 (glypican 3)
- MXD3 (MAX dimerization protein 3)
- TRIM21 (tripartite motif containing 21)
- ZBTB22 (zinc finger and BTB domain containing 22)
- DNM3 (dynamin 3)
- ZNF37BP (zinc finger protein 37B, pseudogene)
- FSTL3 (follistatin like 3)
- ZNF747 (zinc finger protein 747)
- INPP5J (inositol polyphosphate-5-phosphatase J)
- HDAC5 (histone deacetylase 5)
- PHOX2A (paired like homeobox 2A)
- RPGRIP1L (RPGRIP1 like)
- CRYGC (crystallin gamma C)
- DES (desmin)
- TOR4A (torsin family 4 member A)
- ZNF532 (zinc finger protein 532)
- APBB3 (amyloid beta precursor protein binding family B member 3)
- SLC3A1 (solute carrier family 3 member 1)
- FAM131A (family with sequence similarity 131 member A)
- HNRNPA3P1 (heterogeneous nuclear ribonucleoprotein A3 pseudogene 1)
- CDH10 (cadherin 10)
- CLDN1 (claudin 1)
- HAND1 (heart and neural crest derivatives expressed 1)
- GADD45G (growth arrest and DNA damage inducible gamma)
- FOXI1 (forkhead box I1)
- CHST8 (carbohydrate sulfotransferase 8)
- MSI1 (musashi RNA binding protein 1)
- PCOTH (prostate and testis expressed opposite C1QTNF9B and MIPEP)
- FGF23 (fibroblast growth factor 23)
- PPARG (peroxisome proliferator activated receptor gamma)
- SH2B3 (SH2B adaptor protein 3)
- IL2RB (interleukin 2 receptor subunit beta)
- ONECUT2 (one cut homeobox 2)
- UPK3B (uroplakin 3B)
- HS3ST3A1 (heparan sulfate-glucosamine 3-sulfotransferase 3A1)
- MCOLN1 (mucolipin TRP cation channel 1)
- INO80D (INO80 complex subunit D)
- HLA-J (major histocompatibility complex, class I, J (pseudogene))
- RHOBTB2 (Rho related BTB domain containing 2)
- COPZ2 (coat protein complex I subunit zeta 2)
- PLAC1 (placenta associated 1)
- GATA4 (GATA binding protein 4)
- SPIDR (scaffold protein involved in DNA repair)
- GCNT1 (glucosaminyl (N-acetyl) transferase 1)
- CAPG (capping actin protein, gelsolin like)
- TWF2 (twinfilin actin binding protein 2)
- B3GNT4 (UDP-GlcNAc:betaGal beta-1,3-N-acetylglucosaminyltransferase 4)
- CLDN17 (claudin 17)
- PRSS53 (serine protease 53)
